GSE142210 4 V 7 PANOBINOSTAT HUMAN
Homo sapiens, Enrichr library RummaGEO DrugPerturbations 2025

Study: GSE142210
Set type: genes differentially expressed after treatment with a drug or compound
Resource: https://rummageo.com/

Up-regulated or higher (950):
NDRG4, RHBDL3, SLCO4C1, GVQW3, PCDH9, DNAJB5, JARID2, SEPTIN5, GSTM2, RHOU, SNTA1, FAM89A, DUSP4, METAP2, INSR, MYO3A, GTF2B, SLC15A1, GDE1, ETNK2, KLLN, TPPP, SNX29, ANKRD6, ELMO2,
RNF157, SAXO2, CYB5R1, TFCP2L1, FRMD4B, KIAA0319, FZR1, GUCY2D, NHERF1, EPHB3, NPY2R, PXYLP1, CGN, WDR19, TIPE3, CPLX3, ROPN1L, TIAM1, OLFM1, AVPI1, TUFT1, TFAP2C, ANKRD42, ARMC9, TMEM74,
FBN1, SOX17, SEC14L5, SARAF, ASAH1, OAZ2, MYBPC1, MCF2L, TUBB4A, SIAH3, ABLIM2, GABARAPL2, LAMP3, TESK2, TOX4, CACNA2D3, BMP8B, SPMIP8, SLC44A1, ALDH4A1, CNN1, NOMO3, TCP11L2, CLSTN3, PRCP,
TEX2, MECOM, RWDD2A, TLCD4, NYNRIN, WIPF3, ATRNL1, CHRNB2, ARMCX2, ERVMER34-1, ZNF774, GSX2, TBX3, FRRS1, PLA2G15, CORO2A, SUFU, SUN1, GPX3, HAP1, FLT1, RAB11FIP4, RGS7BP, FAM234B, TAC4,
C3orf70, EFCAB12, TM2D2, PAPLN, GBP2, CITED2, CALCOCO1, COX6B2, AIF1L, ATP6V0A1, SH2D3C, PLLP, THBS1, IGFBP5, SLC17A5, NCAN, PIK3R3, OGDHL, RIMKLA, TMEM25, CPM, CFAP276, CDH23, TTLL10, STC1,
HOXB13, ASS1, SLC6A15, HPCAL4, SEMA4D, PEX11A, KDR, GPM6B, AZIN2, NXPH4, CNKSR3, COL4A5, CNNM4, PDE2A, CCN2, CYBRD1, SETD3, LGI2, ACO1, P4HA3, LGMN, SYN1, FUCA1, PEG10, TMEM98,
KIT, PELI2, KIDINS220, TMEM145, CFHR1, EFCC1, NATD1, DAAM1, MAN1A1, ACSS2, GH1, CORO1A, FSTL5, FKBP7, TFPI2, BMAL1, CD34, BLCAP, PKP2, SSBP3, ITGA1, TPD52L1, TIMP3, TMEM127, HSPA5,
PID1, SIRT2, BCAS3, WDR31, ACTBL2, MFSD6L, CYP1A1, TM7SF2, CDH11, GCNT1, CXCL16, ARG2, LRRC15, DNAJB11, RAET1G, RFESD, PACC1, PTGER2, USP2, MAPRE2, SERPINE2, WLS, CRISPLD2, SCAMP5, HEBP1,
CADM4, TJP3, ABCG1, DNAAF3, SH3GL2, STUM, ADGRE2, SLC60A1, RNF24, KCNMB4, ATG4A, ARMCX3, TARS3, ZER1, GYG2, IRS4, ANKRD33, PBX1, BTN1A1, SDR16C5, BOC, SIX2, GUCY1B1, KCNJ8, KDM1B,
CCDC69, RTN2, GMPR, C14orf132, KAZN, DPYSL3, GGA2, NTRK1, VAT1L, SLC36A1, GLB1L2, DUSP10, CLCN4, MC5R, FHIP1B, GDF11, BICDL1, NDRG1, SYT12, EGLN3, ATCAY, IFFO2, C1orf115, SLFN5, KCNJ1,
NIPAL3, GPRC5B, SYT1, PJA1, ENAM, PCDHA4, DMAP1, NDRG2, CNGA3, ZSWIM6, CDK5R2, KCNC3, LYPD6, RADX, XKR7, NDUFA2, SLC2A4, ABCA13, SH3BGRL2, APLP2, SEMA4F, GATM, KCNS3, TCTN2, SSTR2,
PLEKHH2, DNAJB1, MICB, CFAP263, RAB40B, TMEM255A, NCAM1, ATP8B2, ATP1B2, GATA3, ARHGAP44, ASIC1, TBC1D7, FYN, DKK3, AASS, YIPF1, ERG28, PCYOX1L, UXS1, HECTD3, BEX2, IGFBP3, ATP6V0D1, ADARB1,
PAG1, CHRNA2, EFNB3, SBK1, PAQR8, USB1, HPSE, GRB2, CDKN2D, SERPINI1, NKX2-2, TNN, SLC7A8, TDRKH, PCDH10, ASPHD2, ZNF284, WIPI1, INSM1, PRKAR2B, SMAP2, ACADSB, DOP1B, SNCA, ALDOC,
REEP1, SMIM29, CHORDC1, IRF6, PDE4DIP, DGKK, NEURL1B, FREM2, CTSV, FAM53C, HTR6, WNT2B, ATP2A3, ADCY1, TMEM178B, SNN, STAT4, CCSER1, KREMEN1, RNF212B, ANO10, GNG4, PTPN1, PTPRU, WNT4,
THEMIS2, ACAN, MAPK10, EOLA1, MAP7D2, CYRIA, TNIK, TENT5A, CALHM4, CAPN5, ARHGAP9, RAB29, VWA3B, RPS6KA2, MLEC, GAREM1, NGFR, F3, C20orf203, PPP1R3C, PCDH1, GPR155, BMP7, LMBR1, DACT1,
SHROOM2, IFT70A, IDH1, COL14A1, MTARC1, DIRAS1, GRB14, TTC29, CEP104, NRXN2, SNAP29, IGSF22, KRTAP2-3, RIIAD1, RTL5, NPTN, MORN5, DRAXIN, ARHGEF15, ELOVL4, DIPK1A, MOCS1, PFKM, MAGEA12, CREB3L2,
LAMP5, SLC35D4, GPR157, DYSF, BACE1, CALD1, TCEAL5, SV2A, MXI1, THRA, HTR7, SCIN, PARM1, ZCCHC17, FZD4, CCNP, MAP3K21, PRADC1, PRKCG, TPST1, CABLES2, BAIAP3, CT45A1, RAB3B, PIGH,
NID1, LZTS3, DSE, SPAG8, EPHB6, DNAJC1, TSPYL4, HS6ST2, AGAP2, THBS2, TMEM170B, LCMT1, PPP3CA, HSPA12A, ADAP2, NFRKB, PRSS12, AMPH, TMEM59L, GPRASP2, ONECUT2, NPTX1, ARHGAP28, EGFL7, FBLN5,
PNMA3, TINCR, CYP2U1, KCNH3, ULBP3, SYNPO2, TMCC3, ZFYVE1, ACTN3, ACTL6B, SLC25A4, ZNF540, THSD7B, TBXT, KIAA0513, CCDC87, LRIG1, NELL2, ABCG4, CYP2E1, AXIN2, EPHA4, RNF128, MINPP1, ESAM,
GMDS, EFEMP1, RNFT2, RMDN3, ULBP2, AMOT, NAP1L3, STK33, IGF2, CYB5A, TTYH2, INPP4A, SLC23A1, PPP2R5B, WDR17, IL3RA, CCNA1, ST3GAL1, MGAT4A, CYP26B1, SYP, GDPGP1, AGFG2, TRIM9, SLC30A3,
TAGLN3, KNDC1, EMC3, IQGAP2, MPC1, MEIS3, BACH2, NEO1, HEYL, LIMCH1, GPC4, POU3F1, SLC19A3, QPCT, ATP1A3, EIF4A3, EPHB1, WSCD1, TBC1D13, ST8SIA2, PLCD1, ARFGEF3, MAP6, DGAT2, PITRM1,
TMEM198, CASP9, SMYD3, BBS7, ANKRD1, APMAP, SLAIN1, DAB2, NACAD, OR52N2, ADGRV1, UGT8, SLC25A44, NME5, PCNX2, EML6, RNF150, ETFBKMT, ARMH4, SGSM1, PARP16, TDRD10, DMBT1, PLPP6, GLRX,
PLEKHB1, PPM1E, MARCHF9, MFSD2A, PPIL6, ARHGEF4, SCGB2A1, GM2A, ZNF432, NIM1K, USP20, CAMKV, GALP, FOXN3, DOCK11, DDX24, ANKRD13A, GALNT12, VASH2, SSBP2, RSU1, GRHL1, GPR37, FN1, KRTAP5-4,
CYTH3, PAQR5, PRKCA, AQP3, CD302, EFNB2, GGCX, TCN2, IGSF3, SLC6A7, EFNA3, TXNDC16, NSG1, DTX1, ENTPD8, FAM220A, TLE4, NMT2, TMEM179, HECA, DKK2, COL5A3, IGSF11, LRRTM3, PLEKHA6,
GOLGA7B, FNDC1, SLC40A1, SDC3, AGPAT4, ENTREP1, PIANP, HAND2, DNER, IL1RAP, P4HA2, GPD1L, TRABD2A, RALGAPA2, UNC5B, RIMS4, NCALD, UCHL1, ERBB3, ABAT, SORBS1, GLIPR2, ARHGEF26, PRKCH, EXT1,
PLSCR4, MAPT, RNF114, ARAP3, SLC25A21, SLC17A9, RBM11, MPZL1, KATNB1, PIERCE1, GSDME, CXCR4, TRIM2, HOXA1, AACS, BBS9, SRPX, TXNIP, RMC1, IGSF8, RAB39B, PLA2G4A, SNAI2, JAM3, AMOTL1,
TNFRSF19, SLC22A23, ACSF2, MPZL3, SYT7, PCDH15, ZCCHC24, NCCRP1, FGFR4, CA5B, BICD2, STIMATE, OSBPL6, CBX2, FICD, SEPTIN3, ACSS3, CLSTN1, CMTR1, H1-0, TEX9, INSIG1, ROBO1, ASAP3, EPHA10,
SKIDA1, PLAC1, ADAM22, CAMTA1, HSDL1, C1orf21, RAPGEF5, LZTS1, EPB41L3, SCN3B, PLA2G3, RAB37, TPRG1L, ST8SIA4, EXT2, CELSR2, GLDC, TBX10, NOVA2, KCNN1, CARMIL1, FGFR2, TEX15, GRB7, CREG1,
DUSP14, RND2, DHRS2, ARRDC4, RLN2, TNNI3, CPA4, RADIL, TGFA, SPICE1, ELOVL3, PTCHD3, DPYSL5, OSTF1, SRXN1, LRATD2, C7orf57, LDLRAD4, DENND1C, GFI1, PITPNA, SCPEP1, ACOX3, NPRL3, PCYOX1,
MTURN, ZNF185, FAM124A, SLC2A3, CHRM4, PARD6G, MAP2K1, HSPB8, SEMA6C, TSPYL1, TIMP2, ZDHHC9, CKMT1A, ASMTL, TUB, CDPF1, CHRNA3, MAGEH1, MAPK15, ANK2, RASSF2, HDAC3, FAM117A, ACKR3, TMSB15B,
CHST2, POGLUT2, LRRC1, TSPYL2, RASGRP2, BMF, SGTB, NXPH3, TRIM36, MIMS2, DAGLB, DHCR7, FEZF1, LAYN, STXBP1, AMIGO1, GNG7, LAMA1, TTYH1, ACSL1, ACSL6, RORB, PCDH20, GNAZ, PPIP5K1,
CSRP2, PTGES, SLC16A10, NAP1L5, SLC25A23, CADM1, SLC44A3, HOATZ, RETSAT, PIP4K2C, TRIM15, TMCC2, C2orf72, AKT3, MAN1C1, ADRB2, HYDIN, NOMO1, LOX, TSPAN33, PAGE4, DCDC2, ESYT3, KIRREL2, PLEKHM3,
GPR137B, SAMHD1, DNAJC6, BMP2, PPARD, KHK, MERTK, TSPYL5, STYK1, BCL11A, F11R, TUBA4A, SESN3, MLXIPL, CACNA1S, NDRG3, MYO1D, PBXIP1, CFH, CA12, SCN4B, NCMAP, MAP4K1, VLDLR, COL8A2,
BUB1B-PAK6, SLC17A7, MAT1A, SERPINB9, NPTXR, OLFM3, HYOU1, HYKK, DYNLL2, OTULINL, MLLT3, SCG2, PSTPIP2, STAT2, PODXL2, ARHGAP18, TUBB2B, CCDC85A, NALF2, ID2, TENM3, USP30, CLEC16A, RAB6B, PI4K2A,
ALDH6A1, AIG1, ARL4D, RTF1, SYPL2, CFAP57, TAOK3, UBE2L6, SASH1, TRAFD1, ANKZF1, PRR5L, DEPDC7, PIGZ, METAP1, TLL2, GALM, PLCXD2, CCDC184, TMC4, CAMK2B, MPP2, MAPRE3, GFPT2, DACT3,
TMEM200A, NKD1, OTOP3, SUSD4, IFT172, CFAP91, SHF, GABRB2, VWA2, IFT70B, INHBA, KIF13B, GHR, SEPTIN6, ST3GAL5, SEMA4G, HSPA2, REPS2, TACR3, CACNG7, EN1, LPCAT3, CSRNP1, ATP6V1H, HID1,
MYORG, FOXO4, VGLL3, ATP2C2, EPB41L1, RND1, NELL1, SSTR1, EXOC6B, PLCG2, BCL6, CLDN11, SLC25A42, SLC7A10, JMY, CDYL2, CLDN10, NOL6, RAB3D, SOX14, MAOA, BEX4, TMOD1, MICA, ARHGAP36,
PAIP2B, ADIPOR1, XYLT1, TSPAN9, PORCN, MORN2, RAP1GAP, TMEM86A, SORT1, SEL1L3, NAP1L2, ADAMTS1, CDON, KIF5C, DUSP13A, PIK3R6, ERICH5, SULF2, WDR91, CLTCL1, KCNA1, LONP2, RIMS3, PDGFD, CHSY3

Down-regulated or lower (958):
SOCS6, EPDR1, DONSON, TMEM62, RANBP1, CX3CL1, PDSS1, RBM22, SH2D4A, INHBB, ARPC4-TTLL3, CRYBG1, TPX2, TGFB1I1, CFLAR, MRPL41, RIOX2, MRPS27, TLCD3A, MPDU1, ELP6, TPM1, IL6R, NCAPH, PAICS,
GTF3C6, CPEB1, HMGA2, PLAC8, TMEM223, IFRD1, SSRP1, SPDL1, TM9SF4, SPRY4, NRBP1, PSMB8, TLK1, ARHGEF1, ZBTB14, HNRNPK, TNPO2, NUDT3, SMIM3, CYP20A1, CNBP, XRCC6, DDX17, PSME3IP1, MAPKAPK5,
TIMM9, UBE2Z, CCNB1, SNX5, GARIN2, TMPRSS4, CHST3, U2AF2, PCOLCE2, CAMKK2, DDIT4, TSR1, MSL1, SCRN1, NUDT15, MRPL35, CAB39L, ZBTB2, EPHB4, THOC6, EIF3D, CDC25B, PLAU, KAT5, IST1,
USP4, RPL7L1, NACA, SMG9, FEN1, WWTR1, ZC3H7B, DDX56, PBDC1, ZCCHC3, AKAP12, POGLUT3, STOML2, FOSL1, ZMYND8, STC2, SPAG7, VPS52, TADA2B, HOXC6, LSM14A, MCRS1, SMAD1, RBM4B, GTF2IRD2B,
DPH5, TNIP2, FADS2, EIF5AL1, SH3BP2, SLC16A14, CLIC1, RNF145, EPC1, NIF3L1, ERRFI1, FAM219B, RFX5, NSD2, RNF217, TRIM7, FBXO6, LRIG3, OSMR, NDUFAF6, UBE2E1, MARVELD1, KIF4A, ARSJ, ADI1,
NCOA6, PRC1, UBTF, KLF6, CDV3, B3GNT9, POLR1H, TM4SF18, CDKN2C, TRAF1, CDK4, MRPL9, CDC25A, YBX3, EXOSC10, DNAJC7, SNRNP40, MAML1, CUL1, SLC25A15, DIS3L, SRSF4, PMF1-BGLAP, HNRNPR, RRM1,
HFE, PON2, ARHGEF39, VDAC1, IRF2BP2, HDDC2, IPO4, PBX2, HDGFL3, GFER, MRPL58, PDCL3, MCM7, TRAF3IP2, IFNGR2, LRP12, ETS2, TNFRSF1A, SRRT, ZWINT, SLC20A1, COXFA4L3, TOR3A, ZNF302, UBAP2L,
URGCP, YARS1, TXNRD2, IGF2BP2, TMEM218, TRIM8, MTA3, MAP3K20, PRG2, PIGU, MLH1, RBM39, HMX3, CASP4, KPNB1, METTL4, WDR74, MKKS, SLC35D2, DACT2, STT3A, SMAD3, KCTD1, ZPR1, UHRF1,
FAM120A, DPYSL2, CDKAL1, TM4SF1, ORC6, APH1A, TMEM18, SUGP2, ZFP36L2, MARS1, UBQLN4, PHLDA1, TARS1, ZFX, BUB3, UQCRFS1, PHF2, ASXL1, BCL7A, FOXQ1, NCAPD2, MYD88, PNMA1, SETDB1, SEMA4B,
DCPS, SGCE, SERPINB6, UTP4, KLHL14, MTA2, PRMT5, MAPK1IP1L, BID, CPSF7, ARHGAP31, NHLRC1, KCNMA1, APOL6, ALG8, CPNE8, RIPOR3, DDX60, ADNP, SIM2, MORF4L1, NFYC, PEF1, HOXB6, TFAP2A,
KCTD15, PATL1, CRTAP, USP5, C8orf33, LIF, TLK2, ZNF33B, RGS20, COLGALT2, DUSP12, TP53I3, ZNF76, C6orf132, VEGFA, VDAC2, CAPRIN1, NRP2, POLE3, GTF2I, LRRC8D, PPCS, HJURP, ATIC, TRMT6,
FAIM, MRPS15, LSM12, ZBTB1, COA6, MAP4K4, LLGL1, PHC2, ITPRIPL2, DKC1, DNAJC11, MELK, CENPN, WDR1, TMBIM4, PPP1R8, TFG, PHF19, MRPS18B, SLC9D1, RBMX, UNG, DPF2, RCC1, TMX2,
EIF4A1, B3GNT7, LMNB1, TOB2, ERMAP, PRSS23, METTL3, PPP1R11, PLSCR1, CXXC5, BRIX1, MCM4, GPX8, PARP2, DDX5, FOXL1, PARVA, SNAPC5, ALDH3B1, GSTO1, SMARCD1, SMYD5, NRG1, EEF1AKMT3, ARFGAP2,
SLC25A37, HOXC8, FOXF2, HAX1, TMBIM1, FUCA2, BUD13, CCL2, HNRNPUL1, NTN4, SRC, ATF5, SPATS2L, TRIM16, NPAS2, LRRC41, BIRC5, SNX12, TMEM254, BRPF3, SLC35B1, FJX1, TRIP13, RSL1D1, CCT6A,
GARS1, CENPO, MTHFD1, DHX32, ITPRIP, ANXA4, EIF4ENIF1, QRICH1, PABPN1, HOXC9, EOGT, RAD51, LANCL2, ITFG2, TNFRSF11A, FOXM1, PARP9, MTO1, HOXB8, JPT2, TGIF1, UBE2L3, COPZ1, TMPO, NSUN2,
NR2C2AP, PRPF39, CMTM3, STAT6, TRIM13, TIAL1, BTNL9, CKS1B, ARRB1, ZNF385D, SKA3, ANTXR1, PGLS, BICRAL, CD44, LAS1L, BEND3, CDC42SE1, ZMYND11, POLR1B, WDR77, YY1, UBE2C, LTV1, MED24,
CERS2, EI24, NONO, DUT, FKBP9, MLLT6, CTBP2, DELE1, SERPINH1, HHAT, KAT2A, WNT5B, ADORA2B, SUV39H1, PHKA1, YWHAH, MRPL46, STAT5A, MRPS7, KRTAP11-1, TRIM38, TTC27, RHPN2, SLTM, MGME1,
NEIL3, NDUFS2, OSBPL10, TRMT2B, KIF2C, CGAS, ZC3HC1, DBF4B, ZNF367, MAPKAP1, HAUS1, RCBTB2, PSMC5, NFKB1, SMYD2, BAG2, CARS1, KANSL2, RHNO1, PPRC1, MTCH2, MRPL49, KANSL3, SERPINE1, BTN2A1,
HSPA9, DDX59, RAB32, MCM3, SPRYD4, RCC1L, CDCA5, ANXA2, MSN, CUL4A, PNN, TMEM87A, PTPRJ, HYLS1, ZNF689, PLIN2, MRTO4, EIF2D, XBP1, AP2B1, TAX1BP3, PAXIP1, AXL, EXOSC8, PSMD11,
DIMT1, METTL16, ANKMY1, QRSL1, UNK, WDR5, CDCA7, AEN, TP53, CENPA, MX2, TRIB3, SPAG5, CDCA8, PDCD7, VPS35L, STAP2, RNASE1, TCF25, IAH1, EARS2, ING5, DTX3, CWF19L1, CLIP1,
CARD8, IRAK2, NT5E, SZRD1, SPATS2, SOCS3, CSF1, PSMA1, CDC45, ANAPC16, TACC2, ARID1A, TMEM156, ASB1, PTMA, FBXW4, ADSL, FBXO7, PAQR7, NIP7, ERLIN1, KANSL1, C1orf174, RCC2, DNAJC2,
HGSNAT, CCNA2, CTPS1, PDCD2, SKA1, CHDH, IMMT, FAM216A, SMARCE1, EIF4B, FNBP4, TUBB, NOB1, ANP32B, WDR45B, SFMBT1, RNASE3, VASP, ELF4, MIX23, ATF4, AIRIM, CKAP2L, TMEM44, SLC25A24,
HNRNPM, TOR1A, SUMO2, SLC35F2, PPP5C, BCL2L13, SPSB1, PTPRA, TEAD2, EIF2S2, TNS3, PER2, KCMF1, POLE4, IFRD2, YARS2, SNRPA1, CAV1, REXO5, NMI, PATZ1, MRPL15, THOC7, TBL2, FAR2,
DDX39B, TFPI, OSBPL1A, SH3KBP1, KAT6B, MALL, TNS2, ECSIT, INPPL1, TIMELESS, CHRAC1, IGF2BP1, ANTXR2, KLF11, SMARCAL1, HAUS4, KIF20A, CYP27C1, LTAP1, EDARADD, CAPN2, VRK2, TTC31, LYRM4, NGRN,
CCAR2, CABLES1, MAIP1, COPS5, ARHGEF2, GBE1, QTGAL, CNOT9, TK2, POGK, NUDT2, DMAC2, NEMP2, RBM3, ANAPC7, MED28, PTTG1IP, MRM2, NQO1, NUP35, PHF11, CDKN2AIP, C1QTNF6, SCAF8, PXDC1,
TFDP1, PGAP4, ZCCHC2, TMEM248, KLHL4, MLH3, CTCF, DTD1, MRPS35, SAMD1, WT1, SF3B3, PHTF1, SCO1, NRP1, TRIM65, EEF1A1, KLHL42, TYMS, SH3BP4, DNAJB12, TYW3, JADE2, VPS37B, LETMD1,
VCP, HMGN2, SLC38A1, AARS1, TXNDC15, HOXB9, IL27RA, GRWD1, JHY, KHNYN, STAMBPL1, VMA12, DTX3L, AFG1L, PSMC3, BOD1, ENOSF1, CCT4, FOXC2, CYB561A3, GPN1, EXOSC2, MBOAT1, SRSF3, NIPSNAP2,
MAP3K4, GNPDA1, RAD23B, DBNDD2, ZNF114, LOC102724560, TNFAIP2, VAX1, ATXN10, HOXB5, ATG7, LXN, HNRNPF, BHLHE41, CDKN1B, CNDP2, MYOF, SRSF6, NIT2, PAGR1, AOPEP, PA2G4, IKZF4, POLDIP3, ARF6,
GINS3, PBLD, SCMH1, ST20-MTHFS, RCN1, PTPN9, MRPL45, NMT1, PRNP, E2F1, NUTF2, XRCC5, NSMAF, COMMD7, ELMOD3, TOR4A, LUC7L2, CAV2, CCT3, NME6, EMP1, HSPA8, MSANTD3, PYM1, ZNF830,
NIPSNAP3A, SRSF7, PSMB2, PPARG, ITPKB, RUNDC1, SFXN4, RHBDL2, RNF135, NFKBIA, HNRNPL, YWHAE, AFAP1L1, GART, BUB1B, SOCS2, APOBEC3C, VSIG10, PPIL1, IDH3B, C1orf216, IRF1, NDST1, DNAJC9, FOXL2,
MID1IP1, TCERG1, HDGF, PPIH, PRPS1L1, KIRREL1, UQCC1, COA7, CDCA3, HNRNPD, SRSF2, PITPNC1, ARID1B, UBE2R2, AVEN, ATL1, UBQLN2, TBC1D8, OIP5, PARP12, MTHFD1L, ZNF32, TRIM56, ALYREF, TPM4,
ZDHHC7, AGO4, TUBGCP3, CIAPIN1, LRRK1, H2AZ1, PHF10, VPS33A, IRF9, ARL4C, DTYMK, UCK2, RGS12, NFIX, MUSK, EIF4H, SMG5, SMARCB1, AJUBA, ALDH16A1, CCNB2, B3GALT4, RAB34, TXNDC5, UGDH,
FUBP1, DAZAP2, RIN2, MTMR1, AK8, RBBP4, FBXO27, YTHDF2, SLC5A6, POLE2, TOMM22, GNB1, HOXB2, SIN3A, WSB2, SDHC, GPATCH4, NEK6, MYPN, RAB31, GTPBP4, COIL, SRSF8, GTSE1, IFIT2,
SNX9, HMGB2, RFT1, TARBP2, SNX24, PHF5A, IMMP2L, S100PBP, TMEM216, SYNCRIP, IL15RA, ACTR3C, UACA, PLK4, SLC25A38, ANKRD44, ZFAND2A, IRF2, SNUPN, AURKA, PSMD7, FHL2, STK32B, COQ2, MRPS16,
RECQL5, ENO1, ANP32A, KIFC1, DAZAP1, CDCA4, TUBA1C, ACTR3, RPRD2, HNRNPAB, TIRAP, RAD51D, RNF103-CHMP3, PCBD2, F2RL1, TMSB4X, C1QBP, HOXB7, HOXB3, NRF1, PRR3, DCTD, VPS72, DHRS3, NTSR1,
SMURF1, ZNF740, AIMP2, ZNF532, KEAP1, NOD1, NCSTN, UFC1, RACGAP1, ESPL1, ZEB1, SLC35E2B, ADPRH, METTL1, HOXC11, BHLHE40, PGAM4, DNA2, AIFM2, MTRFR, CASC3, ACOT2, FBXO5, DDX11, NELFCD,
NCOA5, FAAP24, PIGW, HNF4G, ARSD, STAT5B, CRCP, MEPCE, UBE2E3, STAT3, EIF2B5, BCAR3, MYO19, KIF23, RIPK1, UTP18, SVIL, PXDN, PNISR, SEPHS1, FBXL17, TRA2B, GRIN2A, SSPN, GANAB,
LRR1, SQOR, MRPL3, TACR1, COQ9, CACNG6, CSTF2, NACC2, HSBP1L1, EWSR1, CRPPA, OVCA2, USP3, POLDIP2, IFIT3, CDK5RAP2, ILF3, POLA2, TIMCC, EPHA2, RPS10-NUDT3, TOE1, TUBA1B, ABCB10, TMEM220,
BCL2L2, EPB41L4B, RAN, ECPAS, CCT5, NUP85, UBE2Q1, NDUFS3
